Gene set: CPC008 VCAP 24H-BRD-K06436323-10.0
Species: Homo sapiens
Database: Enrichr library LINCS L1000 Chem Pert
Set type: genes differentially expressed after treatment with a drug or compound
Resource: https://clue.io/

Up-regulated or higher (14):
EGOT, GNAT1, TNFRSF4, CCDC144A, DSP, CREBBP, FOXG1, MTMR7, HADH, BUB1, CASP10, ELK4, PLS1, ARL3

Down-regulated or lower (16):
- EDA2R (ectodysplasin A2 receptor)
- RREB1 (ras responsive element binding protein 1)
- IFNW1 (interferon omega 1)
- RAB11B (RAB11B, member RAS oncogene family)
- RFPL2 (ret finger protein like 2)
- DPT (dermatopontin)
- PKLR (pyruvate kinase L/R)
- TRAM2 (translocation associated membrane protein 2)
- PODXL (podocalyxin like)
- DKC1 (dyskerin pseudouridine synthase 1)
- RFX1 (regulatory factor X1)
- REEP4 (receptor accessory protein 4)
- DTX2 (deltex E3 ubiquitin ligase 2)
- AGL (amylo-alpha-1,6-glucosidase and 4-alpha-glucanotransferase)
- OGFRL1 (opioid growth factor receptor like 1)
- RPL18 (ribosomal protein L18)
